# CRCGN016_MCF10A.WT.HP_24H:A24

Organism: Homo sapiens
Source: Harmonizome dataset Carcinogenome Chemical Perturbation Carcinogenicity Signatures
Set type: small molecule perturbation
Association: gene-small molecule perturbation associations by differential expression of gene following small molecule perturbation
Measurement: gene expression by L1000 assay

melphalan 10.88 um perturbation at 24 h in MCF10A.WT.HP (Carcinogenome)

Increased expression (45):
CDPF1, AGR2, NOTCH1, DDB2, DYRK3, RGS2, LRP10, SQOR, SLC2A6, STK10, GADD45A, INPP1, ST6GALNAC2, KDM5D, TICAM1, RBKS, MINDY1, APBB2, S100A4, FGFR4, STAP2, SESN1, EIF1AY, ADRB2, ABCA7,
DUSP14, TCEA2, HERC6, RND1, TCEAL4, GRN, CHIC2, DES, DDX3Y, RAB17, UROS, YPEL5, PYCARD, MICALL1, BAX, TCEAL1, TRIAP1, NDUFB7, TDRD7, CCDC92

Decreased expression (65):
- CDC20 (cell division cycle 20)
- KIF14 (kinesin family member 14)
- PSRC1 (proline and serine rich coiled-coil 1)
- KIF20A (kinesin family member 20A)
- ARID4B (AT-rich interaction domain 4B)
- PLK1 (polo like kinase 1)
- NCAPD2 (non-SMC condensin I complex subunit D2)
- LYPLA1 (lysophospholipase 1)
- MT1X (metallothionein 1X)
- NUSAP1 (nucleolar and spindle associated protein 1)
- PPP2R3C (protein phosphatase 2 regulatory subunit B''gamma)
- TIMM9 (translocase of inner mitochondrial membrane 9)
- RPS6KA1 (ribosomal protein S6 kinase A1)
- AURKB (aurora kinase B)
- RXYLT1 (ribitol xylosyltransferase 1)
- FAIM (Fas apoptotic inhibitory molecule)
- KRT14 (keratin 14)
- ASPM (assembly factor for spindle microtubules)
- UBE2C (ubiquitin conjugating enzyme E2 C)
- CDKN1B (cyclin dependent kinase inhibitor 1B)
- LBR (lamin B receptor)
- RALA (RAS like proto-oncogene A)
- NOP16 (NOP16 nucleolar protein)
- CDCA3 (cell division cycle associated 3)
- HMMR (hyaluronan mediated motility receptor)
- CETN3 (centrin 3)
- TOP2A (DNA topoisomerase II alpha)
- CDKN3 (cyclin dependent kinase inhibitor 3)
- CCNB2 (cyclin B2)
- DEPDC1 (DEP domain containing 1)
- SEC63 (SEC63 protein translocation regulator)
- UBA1 (ubiquitin like modifier activating enzyme 1)
- TSEN2 (tRNA splicing endonuclease subunit 2)
- CBR1 (carbonyl reductase 1)
- DLGAP5 (DLG associated protein 5)
- CCNA2 (cyclin A2)
- FTSJ1 (FtsJ RNA 2'-O-methyltransferase 1)
- CLPX (caseinolytic mitochondrial matrix peptidase chaperone subunit X)
- NEK2 (NIMA related kinase 2)
- ARID4A (AT-rich interaction domain 4A)
- CHRM3 (cholinergic receptor muscarinic 3)
- CCNB1 (cyclin B1)
- EZH2 (enhancer of zeste 2 polycomb repressive complex 2 subunit)
- LYPLA1-TCEA1 (LYPLA1-TCEA1 readthrough)
- XPO7 (exportin 7)
- NGRN (neugrin, neurite outgrowth associated)
- LOC124905557 (eukaryotic translation initiation factor 1A, X-chromosomal)
- KIF23 (kinesin family member 23)
- PLSCR3 (phospholipid scramblase 3)
- HJURP (Holliday junction recognition protein)
- KIF18A (kinesin family member 18A)
- GABBR2 (gamma-aminobutyric acid type B receptor subunit 2)
- SMC1A (structural maintenance of chromosomes 1A)
- MRPL15 (mitochondrial ribosomal protein L15)
- TMED9 (transmembrane p24 trafficking protein 9)
- DNAJC2 (DnaJ heat shock protein family (Hsp40) member C2)
- KIF11 (kinesin family member 11)
- ARHGAP11A (Rho GTPase activating protein 11A)
- SQSTM1 (sequestosome 1)
- CHD1 (chromodomain helicase DNA binding protein 1)
- TTK (TTK protein kinase)
- ATP6V0B (ATPase H+ transporting V0 subunit b)
- EGR1 (early growth response 1)
- RB1CC1 (RB1 inducible coiled-coil 1)
- NRF1 (nuclear respiratory factor 1)
